BRD-K82036761_-666_A375_6.0_h_10.0_um
Homo sapiens, Harmonizome dataset LINCS L1000 CMAP Signatures of Differentially Expressed Genes for Small Molecules

Set type: small molecule perturbation
Association: gene-small molecule associations by differential expression of gene following small molecule perturbation
Measurement: gene expression by L1000 assay

Increased expression (46):
TIMP3, NPR3, CD52, HMOX1, PBXIP1, ACTG2, FBN2, LPL, C5AR1, RBPMS, WT1, CD163, RGCC, UGDH, VSIG4, CITED2, AREG, PAPSS2, SLC2A3, GYPC, INSIG1, NES, TMSB15A, IGF2BP3, GUSBP11,
CRABP2, SLC2A5, DIPK1A, PGK1, ADAM9, STAB1, CD36, MAP2K5, RFTN1, ADM, PBX1, OLR1, PEG10, FOLR1, HOPX, 1060P11.3, C1QB, ATF3, NMU, VPS72, FBXO11

Decreased expression (33):
GPX2, SF1, SRSF6, LTF, UGCG, PCDH9, MGP, AKR1C2, CYBA, H4C3, RGS5, CXCL8, CMPK1, SRRM2, TFF1, AKR1C3, PTPRN2, RCAN1, TSPYL5, AKR1C1, HLA-DMB, NPY1R, MMP9, NPRL2, TEX10,
TSPAN8, TCN1, BEX1, SPRY2, CCN2, ALCAM, S100P, SRSF7
